CPC008 A549 6H-ncgc00165199-01-10.0
Homo sapiens, Enrichr library LINCS L1000 Chem Pert

Set type: genes differentially expressed after treatment with a drug or compound
Resource: https://clue.io/

Up-regulated or higher (112):
- ABCA5 (ATP binding cassette subfamily A member 5)
- ABCA6 (ATP binding cassette subfamily A member 6)
- ADGRG1 (adhesion G protein-coupled receptor G1)
- AFF1 (ALF transcription elongation factor 1)
- AIRIM (AFG2 interacting ribosome maturation factor)
- AKAP13 (A-kinase anchoring protein 13)
- ALMS1 (ALMS1 centrosome and basal body associated protein)
- AMPH (amphiphysin)
- ANK1 (ankyrin 1)
- ANKRD26 (ankyrin repeat domain 26)
- ANXA7 (annexin A7)
- AP3S2 (adaptor related protein complex 3 subunit sigma 2)
- APMAP (adipocyte plasma membrane associated protein)
- ARHGAP33 (Rho GTPase activating protein 33)
- ATAD2 (ATPase family AAA domain containing 2)
- ATN1 (atrophin 1)
- ATOSB (atos homolog B)
- ATP2B2 (ATPase plasma membrane Ca2+ transporting 2)
- ATXN10 (ataxin 10)
- BAIAP2 (BAR/IMD domain containing adaptor protein 2)
- BNIP3 (BCL2 interacting protein 3)
- CASP1 (caspase 1)
- CBX3 (chromobox 3)
- CCND2 (cyclin D2)
- CD163 (CD163 molecule)
- CD8B (CD8 subunit beta)
- CEP104 (centrosomal protein 104)
- CFH (complement factor H)
- CGA (glycoprotein hormones, alpha polypeptide)
- COPS7B (COP9 signalosome subunit 7B)
- COX7B (cytochrome c oxidase subunit 7B)
- CTTN (cortactin)
- CXCL2 (C-X-C motif chemokine ligand 2)
- DDB2 (damage specific DNA binding protein 2)
- DLEC1 (DLEC1 cilia and flagella associated protein)
- DLGAP2 (DLG associated protein 2)
- DPM2 (dolichyl-phosphate mannosyltransferase subunit 2, regulatory)
- EI24 (EI24 autophagy associated transmembrane protein)
- FCGR2C (Fc gamma receptor IIc (gene/pseudogene))
- FERMT2 (FERM domain containing kindlin 2)
- FOXC2 (forkhead box C2)
- FOXN1 (forkhead box N1)
- FRZB (frizzled related protein)
- GAPDH (glyceraldehyde-3-phosphate dehydrogenase)
- GOLGA1 (golgin A1)
- HEMK1 (HemK methyltransferase 1, mitochondrial release factors N(5)-glutamine)
- HLA-DRA (major histocompatibility complex, class II, DR alpha)
- HLTF (helicase like transcription factor)
- HSPA1L (heat shock protein family A (Hsp70) member 1 like)
- HSPG2 (heparan sulfate proteoglycan 2)
- HUNK (hormonally up-regulated Neu-associated kinase)
- IFT81 (intraflagellar transport 81)
- IGF1R (insulin like growth factor 1 receptor)
- IGKC (immunoglobulin kappa constant)
- IMPG1 (interphotoreceptor matrix proteoglycan 1)
- ITCH (itchy E3 ubiquitin protein ligase)
- ITGA8 (integrin subunit alpha 8)
- KIR3DL1 (killer cell immunoglobulin like receptor, three Ig domains and long cytoplasmic tail 1)
- LAMA2 (laminin subunit alpha 2)
- LAMB4 (laminin subunit beta 4)
- LEPR (leptin receptor)
- LPCAT4 (lysophosphatidylcholine acyltransferase 4)
- LY75 (lymphocyte antigen 75)
- MAB21L1 (mab-21 like 1)
- MAN2B1 (mannosidase alpha class 2B member 1)
- MARS1 (methionyl-tRNA synthetase 1)
- MSX1 (msh homeobox 1)
- NEU2 (neuraminidase 2)
- NOX1 (NADPH oxidase 1)
- NPHS1 (NPHS1 adhesion molecule, nephrin)
- NR4A3 (nuclear receptor subfamily 4 group A member 3)
- NRSN2 (neurensin 2)
- ODR4 (odr-4 GPCR localization factor homolog)
- OGT (O-linked N-acetylglucosamine (GlcNAc) transferase)
- OPRM1 (opioid receptor mu 1)
- OTUB1 (OTU deubiquitinase, ubiquitin aldehyde binding 1)
- P4HA2 (prolyl 4-hydroxylase subunit alpha 2)
- P4HTM (prolyl 4-hydroxylase, transmembrane)
- PHC1 (polyhomeotic homolog 1)
- PKIG (cAMP-dependent protein kinase inhibitor gamma)
- PMS2P5 (PMS1 homolog 2, mismatch repair system component pseudogene 5)
- PRNP (prion protein (Kanno blood group))
- PTMA (prothymosin alpha)
- PTPN21 (protein tyrosine phosphatase non-receptor type 21)
- QPCT (glutaminyl-peptide cyclotransferase)
- RREB1 (ras responsive element binding protein 1)
- SHTN1 (shootin 1)
- SLC26A1 (solute carrier family 26 member 1)
- TCF3 (transcription factor 3)
- TGOLN2 (trans-golgi network protein 2)
- TM4SF1 (transmembrane 4 L six family member 1)
- TMEM230 (transmembrane protein 230)
- TMT1A (thiol methyltransferase 1A)
- TPI1 (triosephosphate isomerase 1)
- UCP3 (uncoupling protein 3)
- WFS1 (wolframin ER transmembrane glycoprotein)
- XK (X-linked Kx blood group antigen, Kell and VPS13A binding protein)
- ZNF783 (zinc finger protein 783)
- ZNF787 (zinc finger protein 787)
- ZNF79 (zinc finger protein 79)
- ZNF821 (zinc finger protein 821)
- ZNF83 (zinc finger protein 83)
- ZNF862 (zinc finger protein 862)
- ZNF91 (zinc finger protein 91)
- ZNHIT2 (zinc finger HIT-type containing 2)
- ZNHIT3 (zinc finger HIT-type containing 3)
- ZNHIT6 (zinc finger HIT-type containing 6)
- ZSCAN12 (zinc finger and SCAN domain containing 12)
- ZSCAN2 (zinc finger and SCAN domain containing 2)
- ZSWIM8 (zinc finger SWIM-type containing 8)
- ZWILCH (zwilch kinetochore protein)
- ZYX (zyxin)

Down-regulated or lower (55):
ABHD2 ADCY2 AGK AIMP2 AJAP1 AK2 AKAP1 AKAP10 ANKRD12 APOBR ARHGDIA ARMH3 ATP2C1 ATP5MJ ATP6V1D B4GALT3 BACE2 BLCAP BRD4 CAPN1 CASKIN2 CCL5 CDK10 CEP57 CHD3
CLN3 COPB2 CREBBP DDR1 DMAC2L DPF2 DSP ECEL1 EHMT1 EP300 FKBP4 GNPDA1 GYG2 HNRNPH2 HNRNPH3 IL1B KCNK15 KDELR2 KIT LRP10 NALF2 NUSAP1 PPP1R17 PTK2B RPL18
SESN1 TNFRSF4 VPS72 WDR26 XBP1
